Organism: Homo sapiens
Source: KEA3, L1000FWD kinase drug targets library
Content: genes that change under drugs that target the kinase (L1000)

Genes (453):
AADAC ABAT ABCC4 ABHD4 ACAA1 ACE2 ACTN1 ACTR1A ADA2 ADAM10 ADGRF5 ADM AEBP1 AK1 AK5 AKIRIN1 AKR1B10 ALDH1A1 ALDH1A3 ALDH3B2 ALDOB AMACR AMDHD2 AMOTL2 ANOS1
ANPEP ANXA5 APOH APP AQP3 AREG ARG2 ARHGEF18 ARID5B ARL6IP1 ASPN ATMIN ATP1A2 B3GNT2 BAG3 BGN BMP2 BOLA1 BPHL BST2 BZW2 CA12 CALB1 CALD1 CALM1
CAPG CARMIL1 CASP7 CCDC86 CCDC92 CCL8 CCN1 CCNE2 CD14 CD200 CD24 CD36 CD44 CD55 CDA CDH1 CDH11 CDK6 CDKN1C CDKN3 CEACAM5 CEACAM7 CEBPA CENPU CEP350
CFI CHAC1 CHP1 CHST1 CKLF CLC CLU CNIH4 CNN1 COBLL1 COG2 COL10A1 COL11A1 COL14A1 COL16A1 COL5A2 COL9A3 COQ8A CP CRISP3 CST6 CSTA CTBP2 CTSH CTSK
CYP1A1 CYP1B1 CYP24A1 CYP27A1 CYP2J2 CYP4B1 DAB2 DCN DCX DCXR DEFA5 DEFA6 DEFB1 DHRS2 DHRS3 DLG5 DLK1 DMAC2L DND1 DPYSL3 DSP DSTN DUSP3 DUSP6 DYNLT1
EFHC1 EGFL6 EGR1 EIF1 EIF5 EIF5A ELANE ELF5 ENAH ENO1 ENPP2 EPCAM EPN2 ERGIC2 F2R F2RL1 FABP4 FADS1 FBN2 FCMR FERMT1 FGFR2 FLOT1 FNDC3B FOLH1
FOSB FSCN1 FST FXYD2 FXYD3 GABRP GAD1 GALNT11 GATM GEM GHITM GLRX GNAS GNG11 GNPTAB GOLM1 GPER1 GPR37 GPRC5B GPX3 GREB1 GRN GSTA1 GULP1 HACD3
HBB HBD HHEX HK1 HLA-DQA1 HMGCR HMGCS1 HOMER1 HOXB7 HSP90AB1 ICAM1 ID1 ID2 IER3 IFI30 IFNGR1 IGF2BP3 IGFBP1 IGFBP4 IGFBP7 IGHM IKZF1 IL13RA2 IL18 INHBB
IPO7 IRF4 IRF8 ISOC1 ITGA6 ITGA7 ITGAM ITGB1 JUND KANK1 KCNJ2 KCTD12 KDM6A KIF20A KLF10 KLF5 KLF6 KLF9 KLK11 KRT13 KRT14 KRT5 LAMB1 LASP1 LEFTY1
LEPR LGALS3BP LGR4 LHFPL2 LMO3 LOX LPL LRRC8D LTBP1 LYZ MACF1 MAP1B MAPKAPK3 MAPRE1 MAPT MAT2A MCTP1 MED1 MEGF9 MFAP3L MFAP4 MICAL2 MID1 MLXIP MME
MREG MRTFB MS4A3 MSL2 MSMO1 MXRA7 MXRA8 MYBPC1 MYCN MYH10 MYH11 MYO6 MYOF MYOT NAP1L1 NAT1 NBL1 NBR1 NCALD NCOA1 NEFH NIBAN1 NKX2-1 NME4 NMT2
NQO1 NQO2 NR0B1 NR1H2 NR3C1 NR4A2 NTRK2 OLR1 OSBPL1A OSBPL8 OSR2 P2RX5 PACSIN3 PADI2 PALLD PAN2 PBX1 PBX3 PCCB PCGF2 PCSK1 PDE4DIP PDE9A PDGFD PDLIM3
PDLIM5 PEG3 PENK PFKP PHACTR2 PHLDA1 PHLDA2 PHLPP1 PIP4K2B PIP5K1B PKP4 PLAAT3 PLBD1 PLEK PLEKHA5 PLEKHF2 PLEKHJ1 PLN PNMA8A PNN PNPLA4 POLG2 POLR2I PON2 PON3
PPFIBP2 PPL PPM1H PPP3CA PRKCH PRNP PRR15L PSG5 PSMB8 PSMB9 PSMD10 PTCH1 PTGES PTMA PTPRN2 PUDP RABGGTB RAC2 RARRES1 RARRES2 RASA1 RBM3 REG1A REG3A RFK
RNASE1 RNF128 RPL10 RTCA RTN2 RTN4 RUFY2 RUFY3 S100A7 S100A8 S100B S100P SARS1 SCN3A SCYL3 SEC14L5 SERPINA3 SERPINA6 SERPINB1 SERPINB2 SFTPB SH3BGRL SHC1 SHTN1 SIK1
SINHCAF SLC12A2 SLC16A1 SLC1A3 SLC24A3 SLC25A14 SLC34A2 SLC38A1 SLC5A3 SLC5A6 SMAD1 SMARCA1 SORBS2 SOX4 SPEN SPINK2 SPON1 SQSTM1 SRGN STAT5B STEAP1 STEAP3 STN1 STOM SULF1
SUSD4 TACC2 TARBP1 TCF7L2 TCN1 TCTN1 TENT5A TESC TFAP2B TFPI2 THAP11 TIAM1 TLK2 TM4SF1 TMEM176A TMEM255A TNC TNFAIP6 TNFRSF11B TNFRSF21 TNFSF10 TNIK TNS3 TPD52L1 TPM1
TPSAB1 TPSB2 TRMT112 TSC22D3 TSKU TTC3 TUBA1A TUBB2B TUSC3 TXNIP UBE2E1 UBE2G2 UGT8 VAMP8 VCAM1 VCL VEGFA WSB2 WT1 WWTR1 XIST YWHAB ZBED2 ZFP36L2 ZIC1
ZMYND8 ZNF423 ZNF586

Set: AKT1.CHEK1.GAK.GSK3B.LCK.MAPK1.MAPK10.MAPK11.MAPK12.MAPK14.MAPK8.MAPK9.PRKCA.RAF1.RIPK2.ROCK1.RPS6KB1.SGK1.SRC CPC014 HEPG2 6H:BRD-K99291625-001-06-4:10
